LJP006 MCF10A 24H-canertinib-0.37
Homo sapiens, Enrichr library LINCS L1000 Chem Pert

Set type: genes differentially expressed after treatment with a drug or compound
Resource: https://clue.io/

Up-regulated or higher (128):
- ABCA1 (ATP binding cassette subfamily A member 1)
- ACKR3 (atypical chemokine receptor 3)
- AKR1C1 (aldo-keto reductase family 1 member C1)
- AKR1C2 (aldo-keto reductase family 1 member C2)
- AKR1C3 (aldo-keto reductase family 1 member C3)
- ANGPTL2 (angiopoietin like 2)
- ANXA4 (annexin A4)
- APPBP2 (amyloid beta precursor protein binding protein 2)
- ATP2B1 (ATPase plasma membrane Ca2+ transporting 1)
- BBX (BBX high mobility group box domain containing)
- BNIP3L (BCL2 interacting protein 3 like)
- BTG1 (BTG anti-proliferation factor 1)
- C1R (complement C1r)
- C1S (complement C1s)
- C3 (complement C3)
- CA12 (carbonic anhydrase 12)
- CAPN1 (calpain 1)
- CBLB (Cbl proto-oncogene B)
- CCNG2 (cyclin G2)
- CELF2 (CUGBP Elav-like family member 2)
- CFB (complement factor B)
- CFD (complement factor D)
- CLU (clusterin)
- CP (ceruloplasmin)
- CXADR (CXADR cell adhesion molecule)
- CYB5R1 (cytochrome b5 reductase 1)
- DAB2 (DAB adaptor protein 2)
- DCN (decorin)
- DDR1 (discoidin domain receptor tyrosine kinase 1)
- DKK3 (dickkopf Wnt signaling pathway inhibitor 3)
- DNAJB2 (DnaJ heat shock protein family (Hsp40) member B2)
- DNAJC6 (DnaJ heat shock protein family (Hsp40) member C6)
- DSP (desmoplakin)
- EPHX1 (epoxide hydrolase 1)
- ERBB4 (erb-b2 receptor tyrosine kinase 4)
- F13A1 (coagulation factor XIII A chain)
- FBLN1 (fibulin 1)
- FBLN2 (fibulin 2)
- FEZ1 (fasciculation and elongation protein zeta 1)
- FOSL2 (FOS like 2, AP-1 transcription factor subunit)
- GATA3 (GATA binding protein 3)
- GLUL (glutamate-ammonia ligase)
- GPM6B (glycoprotein M6B)
- GPNMB (glycoprotein nmb)
- GSN (gelsolin)
- HCAR3 (hydroxycarboxylic acid receptor 3)
- HLA-DQA1 (major histocompatibility complex, class II, DQ alpha 1)
- HSPB8 (heat shock protein family B (small) member 8)
- IDH1 (isocitrate dehydrogenase (NADP(+)) 1)
- IFI27 (interferon alpha inducible protein 27)
- IFITM1 (interferon induced transmembrane protein 1)
- IGFBP5 (insulin like growth factor binding protein 5)
- IL1R1 (interleukin 1 receptor type 1)
- ITGB4 (integrin subunit beta 4)
- KLHL24 (kelch like family member 24)
- KRAS (KRas proto-oncogene, GTPase)
- KRT13 (keratin 13)
- KRT19 (keratin 19)
- KRT6A (keratin 6A)
- LCN2 (lipocalin 2)
- LEPROT (leptin receptor overlapping transcript)
- LTBP1 (latent transforming growth factor beta binding protein 1)
- MECOM (MDS1 and EVI1 complex locus)
- MEIS1 (Meis homeobox 1)
- MME (membrane metalloendopeptidase)
- MUC1 (mucin 1, cell surface associated)
- MXI1 (MAX interactor 1, dimerization protein)
- MXRA5 (matrix remodeling associated 5)
- NDRG1 (N-myc downstream regulated 1)
- NUPR1 (nuclear protein 1, transcriptional regulator)
- OPTN (optineurin)
- ORAI3 (ORAI calcium release-activated calcium modulator 3)
- OSR2 (odd-skipped related transciption factor 2)
- P4HTM (prolyl 4-hydroxylase, transmembrane)
- PAM (peptidylglycine alpha-amidating monooxygenase)
- PDCD4 (programmed cell death 4)
- PDGFD (platelet derived growth factor D)
- PERP (p53 apoptosis effector related to PMP22)
- PGGHG (protein-glucosylgalactosylhydroxylysine glucosidase)
- PIK3C2B (phosphatidylinositol-4-phosphate 3-kinase catalytic subunit type 2 beta)
- PIK3IP1 (phosphoinositide-3-kinase interacting protein 1)
- PLCB1 (phospholipase C beta 1)
- PLPPR4 (phospholipid phosphatase related 4)
- PPL (periplakin)
- PRDX2 (peroxiredoxin 2)
- PRKAR2B (protein kinase cAMP-dependent type II regulatory subunit beta)
- PROS1 (protein S)
- PTGS1 (prostaglandin-endoperoxide synthase 1)
- PTN (pleiotrophin)
- PTPRC (protein tyrosine phosphatase receptor type C)
- PYCARD (PYD and CARD domain containing)
- QPRT (quinolinate phosphoribosyltransferase)
- REEP1 (receptor accessory protein 1)
- RGS2 (regulator of G protein signaling 2)
- RNASET2 (ribonuclease T2)
- S100A4 (S100 calcium binding protein A4)
- SAT1 (spermidine/spermine N1-acetyltransferase 1)
- SELENOP (selenoprotein P)
- SERPINA3 (serpin family A member 3)
- SERPINF1 (serpin family F member 1)
- SFN (stratifin)
- SH3BP5 (SH3 domain binding protein 5)
- SOD2 (superoxide dismutase 2)
- SPAG4 (sperm associated antigen 4)
- SPINT1 (serine peptidase inhibitor, Kunitz type 1)
- STC1 (stanniocalcin 1)
- SULT1A1 (sulfotransferase family 1A member 1)
- SYBU (syntabulin)
- SYNE2 (spectrin repeat containing nuclear envelope protein 2)
- TENT5A (terminal nucleotidyltransferase 5A)
- TFAP2A (transcription factor AP-2 alpha)
- TM7SF2 (transmembrane 7 superfamily member 2)
- TNFSF10 (TNF superfamily member 10)
- TRIM29 (tripartite motif containing 29)
- TSC22D3 (TSC22 domain family member 3)
- TXNIP (thioredoxin interacting protein)
- UBXN4 (UBX domain protein 4)
- UCP2 (uncoupling protein 2)
- VAMP8 (vesicle associated membrane protein 8)
- VAV3 (vav guanine nucleotide exchange factor 3)
- VTCN1 (V-set domain containing T cell activation inhibitor 1)
- WFDC1 (WAP four-disulfide core domain 1)
- WFDC2 (WAP four-disulfide core domain 2)
- WIPI1 (WD repeat domain, phosphoinositide interacting 1)
- XIST (X inactive specific transcript)
- YPEL5 (yippee like 5)
- ZIC1 (Zic family zinc finger 1)
- ZNF91 (zinc finger protein 91)

Down-regulated or lower (136):
TYMS, NDC80, TRIP13, BUB1, GTSE1, MKI67, ASF1B, POSTN, FABP5, DLGAP5, GLIPR1, RACGAP1, MCM3, DUSP4, RPS4Y1, ANXA3, LMNB1, MAGEA3, CXCL1, RFC3, HJURP, POLE2, PHLDA2, SLC20A1, DBF4,
CCNA2, MAD2L1, LMNB2, AURKA, HMGA2, EXO1, GINS2, MCM10, CDCA8, CXCL9, FOSL1, SUV39H1, TUBB, NT5E, NCAPG2, CDC20, MYBL2, APOBEC3B, LBR, USP1, DTL, YKT6, NCAPG, DUSP6, NPY1R,
TMPO, MALL, TOP2A, PRC1, ANP32B, SMC4, MCM7, ESPL1, CKS1B, DNAJC9, MCM2, NOP56, HMGB2, VRK1, FANCI, DDAH1, ASPM, RRM2, HNRNPL, PCLAF, KIF14, FN1, SRSF6, CENPF, IGHM,
COL9A3, CENPN, NEK2, CCNB2, FOXM1, NAV3, GINS1, FKBP11, SPARC, TPX2, ACTN1, NETO2, CEP55, CDC25A, MCM4, CENPA, EIF4EBP1, ANP32E, STEAP1, ATAD2, CKS2, TACC3, PCNA, CDKN3, KIF4A,
PHGDH, PNP, CDC6, SEPTIN11, PTTG1, BIRC5, CCNF, UBE2S, UBE2C, CDK1, COTL1, ATP6V1D, CENPU, CCN1, ZWINT, FEN1, KIF18B, AREG, SHCBP1, PLK1, UAP1, UPP1, TMEM97, ITGB5, SERPINE2,
HBEGF, EZH2, LIG1, PHLDA1, MCM5, HMMR, CSE1L, STMN1, KIF20A, DEPDC1, TTK
